# Plicamycin_SW 1088

Organism: Homo sapiens
Source: Harmonizome dataset Tahoe Therapeutics Tahoe 100M Perturbation Atlas
Set type: drug perturbation
Association: gene-drug perturbation associations by differential expression of gene following drug perturbation
Measurement: gene expression by RNA-seq

Plicamycin perturbation in SW 1088 cell line (Tahoe Therapeutics)

Increased expression (100):
- ZNF395 (zinc finger protein 395)
- PRELID2 (PRELI domain containing 2)
- NAV2 (neuron navigator 2)
- ERRFI1 (ERBB receptor feedback inhibitor 1)
- PTK2 (protein tyrosine kinase 2)
- UACA (uveal autoantigen with coiled-coil domains and ankyrin repeats)
- KCNMA1 (potassium calcium-activated channel subfamily M alpha 1)
- EGFR (epidermal growth factor receptor)
- METTL15 (methyltransferase 15, mitochondrial 12S rRNA N4-cytidine)
- SDK1 (sidekick cell adhesion molecule 1)
- UBR5 (ubiquitin protein ligase E3 component n-recognin 5)
- MYH9 (myosin heavy chain 9)
- RNF145 (ring finger protein 145)
- TPM3 (tropomyosin 3)
- FAM13A (family with sequence similarity 13 member A)
- CALR (calreticulin)
- DENND4C (DENN domain containing 4C)
- TEAD1 (TEA domain transcription factor 1)
- TTC3 (tetratricopeptide repeat domain 3)
- PGK1 (phosphoglycerate kinase 1)
- TNIP1 (TNFAIP3 interacting protein 1)
- SLC2A1 (solute carrier family 2 member 1)
- FNDC3B (fibronectin type III domain containing 3B)
- SKAP2 (src kinase associated phosphoprotein 2)
- KDM6A (lysine demethylase 6A)
- EXOC4 (exocyst complex component 4)
- CUL3 (cullin 3)
- MSN (moesin)
- COL11A1 (collagen type XI alpha 1 chain)
- ZMYND8 (zinc finger MYND-type containing 8)
- RPS18 (ribosomal protein S18)
- HMGA1 (high mobility group AT-hook 1)
- RPL3 (ribosomal protein L3)
- BBX (BBX high mobility group box domain containing)
- CYLD (CYLD lysine 63 deubiquitinase)
- BIRC3 (baculoviral IAP repeat containing 3)
- MCL1 (MCL1 apoptosis regulator, BCL2 family member)
- NPM1 (nucleophosmin 1)
- ZMYM2 (zinc finger MYM-type containing 2)
- COL7A1 (collagen type VII alpha 1 chain)
- ANKRD11 (ankyrin repeat domain 11)
- ATP1B1 (ATPase Na+/K+ transporting subunit beta 1)
- PCBP2 (poly(rC) binding protein 2)
- KDM4C (lysine demethylase 4C)
- ADAM17 (ADAM metallopeptidase domain 17)
- SREK1 (splicing regulatory glutamic acid and lysine rich protein 1)
- NCOA3 (nuclear receptor coactivator 3)
- ATRX (ATRX chromatin remodeler)
- TRIO (trio Rho guanine nucleotide exchange factor)
- LUC7L3 (LUC7 like 3 pre-mRNA splicing factor)
- DCBLD2 (discoidin, CUB and LCCL domain containing 2)
- MYO10 (myosin X)
- PPFIBP1 (PPFIB scaffold protein 1)
- NSMCE2 (NSE2 SUMO ligase component of SMC5/6 complex)
- ITPR1 (inositol 1,4,5-trisphosphate receptor type 1)
- RBM27 (RNA binding motif protein 27)
- RSF1 (remodeling and spacing factor 1)
- HYOU1 (hypoxia up-regulated 1)
- ZMIZ1 (zinc finger MIZ-type containing 1)
- RBMS3 (RNA binding motif single stranded interacting protein 3)
- VEGFA (vascular endothelial growth factor A)
- GOLGA2 (golgin A2)
- BTAF1 (B-TFIID TATA-box binding protein associated factor 1)
- EEF2 (eukaryotic translation elongation factor 2)
- AVL9 (AVL9 cell migration associated)
- CEMIP (cell migration inducing hyaluronidase 1)
- JARID2 (jumonji and AT-rich interaction domain containing 2)
- RBM25 (RNA binding motif protein 25)
- PPP1R15A (protein phosphatase 1 regulatory subunit 15A)
- SRPK2 (SRSF protein kinase 2)
- NRXN3 (neurexin 3)
- FRMD5 (FERM domain containing 5)
- THOC2 (THO complex subunit 2)
- RPL21 (ribosomal protein L21)
- TANC2 (tetratricopeptide repeat, ankyrin repeat and coiled-coil containing 2)
- ICE2 (interactor of little elongation complex ELL subunit 2)
- RASA3 (RAS p21 protein activator 3)
- TENT2 (terminal nucleotidyltransferase 2)
- EFNA5 (ephrin A5)
- GNPDA1 (glucosamine-6-phosphate deaminase 1)
- NFIX (nuclear factor I X)
- FAM219A (family with sequence similarity 219 member A)
- PARP4 (poly(ADP-ribose) polymerase family member 4)
- AMPD3 (adenosine monophosphate deaminase 3)
- SMYD3 (SET and MYND domain containing 3)
- SCAF8 (SR-related CTD associated factor 8)
- WDR41 (WD repeat domain 41)
- MYLK (myosin light chain kinase)
- GPR107 (G protein-coupled receptor 107)
- STC2 (stanniocalcin 2)
- SRSF5 (serine and arginine rich splicing factor 5)
- PTBP2 (polypyrimidine tract binding protein 2)
- SEPTIN9 (septin 9)
- JMJD1C (jumonji domain containing 1C)
- ZBTB20 (zinc finger and BTB domain containing 20)
- ATXN1 (ataxin 1)
- FRMD6 (FERM domain containing 6)
- GBE1 (1,4-alpha-glucan branching enzyme 1)
- IARS2 (isoleucyl-tRNA synthetase 2, mitochondrial)
- BPTF (bromodomain PHD finger transcription factor)

Decreased expression (100):
GAPDH, HLA-B, HSPA5, SPARC, IGFBP3, TMSB10, LOC112694756, B2M, COL1A1, FTL, STC1, COL6A3, COL6A2, VIM, CAVIN1, COL1A2, LOX, P4HA2, CCNI, MT2A, HDLBP, ANXA2, MAP1B, CYP1B1, MARCKS,
EIF1, ITGA5, SDC4, CALU, FUS, S100A10, PRSS23, UBC, LOXL2, GFPT1, SEC31A, ABL2, HLA-A, HSP90B1, HLA-C, MT1X, MYOF, OGA, PRRC1, PDE4D, HYCC1, PDIA3, RTN4, CD44, SERPINE2,
LMAN1, HM13, FTH1, TGFBI, COG5, AHNAK, LIMS1, DKK3, PTMA, MAP1LC3B, RLF, RPL28, MTPN, RPLP1, MORF4L2, ARF1, SLC38A2, CDH11, ANKRD17, KLHDC10, SERPINE1, GLIS3, ZNF207, DPYD, TXNIP,
NALF1, SAR1A, DDIT4, IGFBP7, CALM2, CAV1, SEMA5A, RHEB, CD99, ELL2, ERC2, THY1, CXCL8, P4HA1, ITM2B, SLC25A37, RND3, RAB10, AHR, SOD2, AKAP13, NABP1, TMEM158, CD55, ZSWIM6
